Organism: Mus musculus
Source: KEA3, kinase perturbations GEO library
Content: genes that change after a single kinase is perturbed (GEO study)

Genes (264):
Ube2l6, Adam8, Mns1, Slco5a1, Mcemp1, Asf1b, Ahsp, Tnip1, Tnfrsf4, Cdca8, Fabp5, Chka, Gale, Lrrk2, Ms4a7, Swap70, Cd22, Gypc, Cyria, St8sia6, Nudt17, Dkk2, Ttc27, Ccnd1, Sgo2a,
Gmnn, Mid1ip1, Scin, Rpa2, Lmo4, Traf1, Vsig10, Lig1, Slc2a6, Lrp8, Oxct1, BC035044, Prim1, Il12b, Zmiz2, Gpm6b, Klf2, 2810427A07Rik, Gas2l3, Mcm6, Serpinb2, Mx1, Ercc6l, Stbd1, Pde4dip,
Xcl1, Cyb5r1, Rrm2, Esam, Usp18, Marcksl1, Hepacam2, Pakap, Haus8, Odc1, Sucnr1, Serpinb9, Cd8a, AIM1, Emp3, G530011O06Rik, Dnmt1, Vasp, Carmil1, Rtl8c, Ctla2b, Stap2, Lrr1, Sdf2l1, Cd180,
Kctd14, Grap, Tnf, Pxdc1, Gm5547, Ggh, Ccl22, Snhg26, Rgl1, Col23a1, Cdca5, Pold1, Gm20559, Rfc4, Csrp1, Hbb-b2, Bmp2, Adam23, Dkk3, Orc6, Celf4, Spdl1, Tipin, Ube2t, Ube2e2,
Spp1, Vwf, Fdps, Cenpe, Tssc4, Htra2, Sqle, Tk1, Fxn, Smc2, Gm12159, Spc24, Epcam, Serpinb6b, Ca9, Gpr34, Ttc39a, LOC73899, Rasa4, Smco4, Ccne2, Apol7c, Mab21l3, Uhrf1, Erdr1x,
Il4i1, Treml4, Nuak1, Rad51ap1, Gclc, Cacnb3, Zmynd15, Pcp4, Gtf2a1, Hspa1b, Tcf7, Nedd4, Arpin, Coro2a, Specc1, Vim, Dtx1, Hpgds, Cdc45, Pepd, Atad5, Adcy6, Arhgap6, Enoph1, Pold2,
Creld2, Tamalin, Pdgfb, Pclaf, Cdk1, Gngt2, Asprv1, Melk, H2-Eb2, Cd40, Stard4, Bex6, Cdc42ep3, Espl1, Nfkb2, Mrps27, Adam11, Myo1e, Tppp3, Mrps6, Pole, Cxcl10, Il11ra1, Hmgcs1, Mcm7,
Tes, Spats2, Icos, Apol7a, Shcbp1, Snx16, Slco3a1, Relb, Sema4a, Eno3, Pdxp, Etv3, Acot7, Tlr12, Carmil3, Bbip1, Rtl8a, Ankrd55, Spib, Cdc6, Mthfd2, Gt(ROSA)26Sor, Dut, Pbk, Lad1,
Tbc1d4, Idi1, Dnajc22, Pfas, Lpar3, Insm1, Ankrd33b, Plk4, Crip2, Fam89a, Cxcl9, Hba-a1, Cdkn2a, Lima1, Ccl5, Xcr1, Procr, Spc25, Gins1, Tm4sf5, Mcm2, Mmp9, Ass1, Traf3, Srm,
Lta, Map3k7, 5430437J10Rik, Fignl1, Rasal2, Icam1, Fbxo5, Ung, Mtmr4, Ncald, Syce2, Calhm6, Gna15, Rfc3, Fam167a, Fdft1, Arhgef39, Cadm3, Ffar4, Rad51, E2f2, Psmc3ip, Slc46a3, Prc1, Ska2,
Ppa1, 4930523C07Rik, Cd207, A330009N23Rik, Ncf4, Dnph1, Gp2, Mreg, C130098B18Rik, 1600029I14Rik, Timeless, Mcm3, Hk3, 2810025M15Rik

Set: MAP3K7 KNOCKOUT MOUSE GSE34417 SAMPLE 2057
